Organism: Homo sapiens
Source: Harmonizome dataset Carcinogenome Chemical Perturbation Carcinogenicity Signatures
Set type: small molecule perturbation
Association: gene-small molecule perturbation associations by differential expression of gene following small molecule perturbation
Measurement: gene expression by L1000 assay

Increased expression (12):
- ABCC5 (ATP binding cassette subfamily C member 5)
- GNAI1 (G protein subunit alpha i1)
- SNAP25 (synaptosome associated protein 25)
- IGF2BP2 (insulin like growth factor 2 mRNA binding protein 2)
- STMN2 (stathmin 2)
- DHDDS (dehydrodolichyl diphosphate synthase subunit)
- NAPSA (napsin A aspartic peptidase)
- CLDN1 (claudin 1)
- HBB (hemoglobin subunit beta)
- RUNDC3A (RUN domain containing 3A)
- PVALB (parvalbumin)
- EBF2 (EBF transcription factor 2)

Decreased expression (24):
- PUF60 (poly(U) binding splicing factor 60)
- ARID4B (AT-rich interaction domain 4B)
- S100A8 (S100 calcium binding protein A8)
- TNIP1 (TNFAIP3 interacting protein 1)
- PHKA1 (phosphorylase kinase regulatory subunit alpha 1)
- GDF15 (growth differentiation factor 15)
- KRT14 (keratin 14)
- RBM34 (RNA binding motif protein 34)
- CD81 (CD81 molecule)
- SEPHS2 (selenophosphate synthetase 2)
- HS2ST1 (heparan sulfate 2-O-sulfotransferase 1)
- BPHL (biphenyl hydrolase like)
- SCRIB (scribble planar cell polarity protein)
- PRAME (PRAME nuclear receptor transcriptional regulator)
- EIF3H (eukaryotic translation initiation factor 3 subunit H)
- TOMM20 (translocase of outer mitochondrial membrane 20)
- GGPS1 (geranylgeranyl diphosphate synthase 1)
- ZNF16 (zinc finger protein 16)
- SLC47A1 (solute carrier family 47 member 1)
- EFNA3 (ephrin A3)
- PIK3C2B (phosphatidylinositol-4-phosphate 3-kinase catalytic subunit type 2 beta)
- BCOR (BCL6 corepressor)
- TMEM132A (transmembrane protein 132A)
- MNX1 (motor neuron and pancreas homeobox 1)

Set: CRCGN017_MCF10A.WT.HP_24H:B11
n-ethyl-n-nitrosourea 35.87 um perturbation at 24 h in MCF10A.WT.HP (Carcinogenome)
